Colony-Stimulating Factor-Producing Gamma-Delta Malarial GSE108478 1
Mus musculus, Enrichr library RNAseq Automatic GEO Signatures Mouse

Study: GSE108478
Set type: genes differentially expressed between conditions of a GEO RNA-seq study

Up-regulated or higher (250):
Rfc2, Hip1, Casp3, Cd93, Sipa1, Sh3bp2, Hipk2, Nucb1, H1f1, Cyth3, Iqgap1, Klre1, Itga4, Frmd6, Bspry, Zap70, Gng2, Setbp1, Selenon, Arhgap11a, Myo5a, Parp8, B4galt5, Cited2, Smc2,
Cd3e, Cox6a2, Susd2, Atosa, Mical2, Dennd5a, Ccl3, Ctsa, Sh3glb1, Cyb5r3, Plekhf1, Tfdp1, Ppm1b, Abr, Stx11, Etfb, Trgv2, Ret, H2ac13, Ahcyl1, Arid3a, Niban1, Ptpn6, H2ac6, Gdf11,
Tmsb4x, Zfp512, Ptms, Dap, Apaf1, Baiap3, Prdm16, Ccrl2, H1f3, Spry2, H2ax, Itgav, Ptger4, Tox, Rps6ka1, Mns1, Sntb1, Csf1, Lta4h, Bcl2a1b, Snx18, Top2a, Cables1, Agtrap, Rnf149,
Rnf216, Cd96, Ikzf3, Itgad, H1f5, Kif11, Tsga10, 2900026A02Rik, Pacsin2, Rnf43, H4c8, Itm2b, Rnf130, Plac8, Cd200r4, Cd160, Mki67, Coro2a, Cyba, S100a11, Chn2, Adss1, Slc4a1ap, Snx5, Plcg2,
Cd22, Scrib, Syt11, Nedd4, Plaat3, Slamf7, Hspa4l, Ehd4, Arsb, Intu, Itgax, Septin4, H3c2, Rgs1, Tacc3, H2ac4, Itih5, Eomes, Nsmaf, Prkch, Cd200r2, Rad54l2, Lair1, Nr4a2, Atp6v0a2,
Tnfsf10, Cenpf, Gzmb, Pdgfb, Mxd1, Klri2, Gnas, H2bc18, Prc1, Mcm6, Ctsb, Abi3, Kif5c, Dennd4a, Trav15d-1-dv6d-1, Gpd2, Cand2, Hic1, Rasgrf1, Wscd2, Rai14, Fasl, Cd244a, Klrk1, Riox2,
Id2, Cd3g, Nab2, Bcl2a1d, Clip2, Klrb1f, Hells, Adam8, Rapgef1, Ncald, Snap47, Lat2, Cers6, Kif13b, Cd247, Epb41, Pygl, Cemip2, Itgb2, Trim37, Med14, Fbxo9, Slc16a6, Bhlhe40, Ehbp1l1,
Pik3ap1, Itm2c, Lasp1, Ezh2, H2ac10, Ptprc, Birc5, Tbc1d2b, Irag2, H2bc15, Atxn1, Klrc1, Prdm1, H2ac18, Hcls1, Tpm4, Dlgap5, Ccl5, Hmgb2, Swap70, Lrrk1, Dync1li2, Pnrc2, Usp6nl, Rpn1,
Zbtb38, Capzb, Dad1, Entpd1, Lmnb1, Peak1, Chst12, Ostf1, Rgs3, Fyn, Metrnl, H2ac15, Slc2a3, Clspn, Gsap, Dbf4, Elmo2, Foxo3, Cd7, Fancd2, Itgb1, Man2b1, Kcnk5, Cd55, S1pr5,
Atp2b4, Serpinb6b, Klhl4, Incenp, Sipa1l2, Mbd2, Cyria, Plekho2, BC064078, Stk39, Serinc5, Plek, Cd68, Aplp2, Rrbp1, Gabarapl1, Plekha1, Chsy1, Zeb2, Gxylt1, Ncf2, Rad21, Trat1, Casp7, Klri1

Down-regulated or lower (249):
Zbtb16, Myb, Dipk2a, Ssh2, Cd28, Socs3, Card6, Il6st, Ltb, Arid5a, Tgtp1, Ccr9, Eef1g, Plcg1, S1pr1, Cd27, Map4k4, Hsd11b1, Ighm, Nfatc1, Bcl9l, Pecam1, Itgb7, Ift80, Pou6f1,
Mybbp1a, Mllt6, Sun2, Slco3a1, Cd226, Rpl3, Anxa2, Atp8b4, AIM1, Chst15, Sox4, Npm1, Rps5, Znrf3, Prag1, Hid1, Slc9a9, Phf11c, Rxra, Sh3pxd2a, Ttc28, Nt5e, Aff3, Rbpj, Prkcq,
Dgka, Pde2a, Qser1, Sbk1, Ifi209, Arhgap5, Kcnn4, Fgf13, Ablim1, Skap1, Emb, Evl, B4galnt1, Il18r1, Pag1, Pdk1, Nlrc3, Arhgap26, Cd69, Atp1b3, Flnb, Tespa1, Dpp4, Prkd3, Arhgef18,
Mctp2, Rps2, Ubash3a, Eya2, Celsr1, Cd2, Ifi213, Pogk, Slamf6, Nsg2, Kit, Cd8a, Pik3r5, Orai2, Rpsa, Cxcr3, Gm11346, Tcf7, Sgms1, Il6ra, Gpc1, Rarg, Gm8369, Igfbp4, Cux1,
St6gal1, Bin1, Itgae, Cd44, Utrn, Armc7, Znrf1, Itgb3, Gpr68, Enc1, Tagln2, Stat5a, Tanc1, Themis, Ets2, Tspan32, Ctsw, Ccr7, Gramd1b, Klf13, Trib2, Inpp4b, Cyth1, Btg1, Selplg,
Cdyl2, Rara, Madd, Tgfbr2, Peli1, Slfn2, Gramd2b, Galnt10, Oas3, Tnfrsf26, Pde4b, Zfp827, Rasa3, Axin2, Abca3, Cd2ap, Gpr183, Vars1, Sema4a, Gm15280, Cd37, Rps4x, Prmt5, Lyst, Mbp,
Add1, Ifi208, Il17ra, Vipr1, Gvin3, Slfn1, Sh3bp5, Dennd11, Usp24, Ier5, Arrb1, Cd5, Ugcg, Satb1, Gramd4, Bmpr2, Impdh1, Atic, Add3, Bltp3b, Ldlrap1, Faah, Stk10, Mdn1, Usp22,
Man2a2, Dyrk2, Heg1, Rora, Rab6b, Cd6, Plxdc2, Galnt6, Uck2, Lef1, Zeb1, Lratd2, Cxcr4, Ppp1r13b, Osbpl5, Ms4a6b, Ski, Camk4, Padi2, Abtb3, Il10ra, Treml2, Ifit3, Igf1r, Tnfsf8,
Il7r, Lpin1, Tdrp, Foxp1, Flna, AB124611, Fam169b, Bcl2, Slfn5, Stk38, Scml4, Zfp318, Pdlim1, Klhl6, Ly6c2, B3gnt5, Rasal3, Cmah, Rmnd5b, Cd8b1, Smad7, Utp20, Klf2, Abca1, Sidt1,
Zc3h12d, Rreb1, Il18rap, Vim, Kbtbd11, Ar, Ripor2, Cst7, Tgtp2, Patj, Sorl1, Actn1, Bach2, Thy1, Rrp12, Foxo1, Fam78a, Rps7, Rflnb, Sell, St8sia1, Entrep3, 4930523C07Rik, Arl4c
